Organism: Homo sapiens
Source: Harmonizome dataset Tahoe Therapeutics Tahoe 100M Perturbation Atlas
Set type: drug perturbation
Association: gene-drug perturbation associations by differential expression of gene following drug perturbation
Measurement: gene expression by RNA-seq

Increased expression (100):
PTMA, SSBP2, ZNF292, RPS6, NAMPT, KMT2E, EML4, RPS19, RPS3, HSP90B1, TFG, RAB1A, PUM2, RPS8, ENO2, ECT2, P4HB, RPS12, GAPDH, CCNL1, UBE2D3, KTN1, RPL37A, RPL19, SETD5,
LCORL, CDC73, NFAT5, QKI, RPS29, MT2A, WSB1, PDS5B, TRA2A, RBPJ, GARS1, SMC3, DYRK1A, RPL3, PCBP2, MKLN1, FAM168A, BCLAF1, RPL9, PPP2R2A, ELOVL5, ARID4B, ZFAND3, PDIA6, SMC4,
MLLT10, PHIP, RPS14, KDM3A, NUP58, RPL36, HELZ, PNISR, PRRC2C, COPA, PER1, MKI67, GPBP1, KMT2C, LUC7L3, DNAJC3, ZNF451, PDGFC, CNOT6L, SRP54, RPLP2, PSMD14, FNDC3B, RPL34, CRY1,
ATF4, SCAF11, USP3, DSTN, SYNCRIP, HDGF, UBA6, RPL21, RPS10, CASC3, LOC102724023, RPS2, TMF1, P4HA1, KDM6A, NCKAP1, RPLP1, PPIG, FTL, UBR5, PIK3C2A, RPL12, ASXL1, HNRNPH3, VMP1

Decreased expression (100):
- AHNAK (AHNAK nucleoprotein)
- SCD (stearoyl-CoA desaturase)
- EGFR (epidermal growth factor receptor)
- TMSB4X (thymosin beta 4 X-linked)
- PDE4D (phosphodiesterase 4D)
- IMMP2L (inner mitochondrial membrane peptidase subunit 2)
- PKM (pyruvate kinase M1/2)
- FLNB (filamin B)
- TXNRD1 (thioredoxin reductase 1)
- B3GALT1 (beta-1,3-galactosyltransferase 1)
- ADAM10 (ADAM metallopeptidase domain 10)
- ENOX1 (ecto-NOX disulfide-thiol exchanger 1)
- NBEA (neurobeachin)
- LOC112694756 (uncharaterized LOC112694756)
- LDHA (lactate dehydrogenase A)
- SERPINB1 (serpin family B member 1)
- PYGB (glycogen phosphorylase B)
- CACNB4 (calcium voltage-gated channel auxiliary subunit beta 4)
- CCND1 (cyclin D1)
- GLI2 (GLI family zinc finger 2)
- S100A6 (S100 calcium binding protein A6)
- VCL (vinculin)
- ZBTB20 (zinc finger and BTB domain containing 20)
- EEF2 (eukaryotic translation elongation factor 2)
- HSPD1 (heat shock protein family D (Hsp60) member 1)
- EZR (ezrin)
- SAMD4A (sterile alpha motif domain containing 4A)
- ARL4C (ARF like GTPase 4C)
- INPP4B (inositol polyphosphate-4-phosphatase type II B)
- OSMR (oncostatin M receptor)
- NF1 (neurofibromin 1)
- AGAP1 (ArfGAP with GTPase domain, ankyrin repeat and PH domain 1)
- GBE1 (1,4-alpha-glucan branching enzyme 1)
- GLI3 (GLI family zinc finger 3)
- GCNT1 (glucosaminyl (N-acetyl) transferase 1)
- EFNA5 (ephrin A5)
- SMYD3 (SET and MYND domain containing 3)
- EIF4A2 (eukaryotic translation initiation factor 4A2)
- SHC1 (SHC adaptor protein 1)
- LOXL3 (lysyl oxidase like 3)
- TBC1D22A (TBC1 domain family member 22A)
- PTPRG (protein tyrosine phosphatase receptor type G)
- SBF2 (SET binding factor 2)
- CD55 (CD55 molecule (Cromer blood group))
- CDC42BPA (CDC42 binding protein kinase alpha)
- TTC28 (tetratricopeptide repeat domain 28)
- ITGB1 (integrin subunit beta 1)
- SQSTM1 (sequestosome 1)
- PIWIL1 (piwi like RNA-mediated gene silencing 1)
- MYO5C (myosin VC)
- PARP4 (poly(ADP-ribose) polymerase family member 4)
- BMP10 (bone morphogenetic protein 10)
- TRIO (trio Rho guanine nucleotide exchange factor)
- NPAS2 (neuronal PAS domain protein 2)
- TJP1 (tight junction protein 1)
- ANK2 (ankyrin 2)
- DPYD (dihydropyrimidine dehydrogenase)
- DUSP4 (dual specificity phosphatase 4)
- BMP2K (BMP2 inducible kinase)
- FOXP1 (forkhead box P1)
- BBS9 (Bardet-Biedl syndrome 9)
- ATP9B (ATPase phospholipid transporting 9B)
- SPIDR (scaffold protein involved in DNA repair)
- ITFG1 (integrin alpha FG-GAP repeat containing 1)
- STAT1 (signal transducer and activator of transcription 1)
- TM4SF1 (transmembrane 4 L six family member 1)
- S100A4 (S100 calcium binding protein A4)
- RHBDD1 (rhomboid domain containing 1)
- SLC7A1 (solute carrier family 7 member 1)
- EXOC6B (exocyst complex component 6B)
- NFE2L2 (NFE2 like bZIP transcription factor 2)
- NCEH1 (neutral cholesterol ester hydrolase 1)
- DOCK1 (dedicator of cytokinesis 1)
- SLC38A2 (solute carrier family 38 member 2)
- PPP1R9A (protein phosphatase 1 regulatory subunit 9A)
- FAM117B (family with sequence similarity 117 member B)
- APP (amyloid beta precursor protein)
- METTL15 (methyltransferase 15, mitochondrial 12S rRNA N4-cytidine)
- TEAD1 (TEA domain transcription factor 1)
- BPTF (bromodomain PHD finger transcription factor)
- PRPF38B (pre-mRNA processing factor 38B)
- ENOSF1 (enolase superfamily member 1)
- CD47 (CD47 molecule)
- TNFRSF11B (TNF receptor superfamily member 11b)
- CMSS1 (cms1 ribosomal small subunit homolog)
- DGKH (diacylglycerol kinase eta)
- HDLBP (high density lipoprotein binding protein)
- RERE (arginine-glutamic acid dipeptide repeats)
- CPED1 (cadherin like and PC-esterase domain containing 1)
- EEF1A1 (eukaryotic translation elongation factor 1 alpha 1)
- ERO1A (endoplasmic reticulum oxidoreductase 1 alpha)
- EIF4G3 (eukaryotic translation initiation factor 4 gamma 3)
- FNBP4 (formin binding protein 4)
- SDCBP (syndecan binding protein)
- PRELID2 (PRELI domain containing 2)
- SPATS2L (spermatogenesis associated serine rich 2 like)
- HEG1 (heart development protein with EGF like domains 1)
- SPRY4 (sprouty RTK signaling antagonist 4)
- TAS2R14 (taste 2 receptor member 14)
- KLF3 (KLF transcription factor 3)

Set: Verapamil_SNU-1
Verapamil perturbation in SNU-1 cell line (Tahoe Therapeutics)
